Organism: Homo sapiens
Source: Enrichr library LINCS L1000 Chem Pert
Set type: genes differentially expressed after treatment with a drug or compound
Resource: https://clue.io/

Up-regulated or higher (72):
- ABI2 (abl interactor 2)
- ACSF2 (acyl-CoA synthetase family member 2)
- ADCY2 (adenylate cyclase 2)
- AKAP13 (A-kinase anchoring protein 13)
- ARHGAP28 (Rho GTPase activating protein 28)
- ARMC6 (armadillo repeat containing 6)
- ASPH (aspartate beta-hydroxylase)
- ATP2B2 (ATPase plasma membrane Ca2+ transporting 2)
- BMAL1 (basic helix-loop-helix ARNT like 1)
- CAPZB (capping actin protein of muscle Z-line subunit beta)
- CD47 (CD47 molecule)
- CDV3 (CDV3 homolog)
- CEP85 (centrosomal protein 85)
- CNOT1 (CCR4-NOT transcription complex subunit 1)
- COL9A3 (collagen type IX alpha 3 chain)
- COQ8A (coenzyme Q8A)
- CRTC3 (CREB regulated transcription coactivator 3)
- CRY2 (cryptochrome circadian regulator 2)
- CSNK1A1 (casein kinase 1 alpha 1)
- CXCR5 (C-X-C motif chemokine receptor 5)
- CYP51A1 (cytochrome P450 family 51 subfamily A member 1)
- DHDDS (dehydrodolichyl diphosphate synthase subunit)
- DTNA (dystrobrevin alpha)
- DTX2 (deltex E3 ubiquitin ligase 2)
- ELOVL6 (ELOVL fatty acid elongase 6)
- ERG (ETS transcription factor ERG)
- GATA2 (GATA binding protein 2)
- GINS3 (GINS complex subunit 3)
- HACD3 (3-hydroxyacyl-CoA dehydratase 3)
- HAVCR1 (hepatitis A virus cellular receptor 1)
- HEXB (hexosaminidase subunit beta)
- HMBS (hydroxymethylbilane synthase)
- HTR5A (5-hydroxytryptamine receptor 5A)
- IFI44L (interferon induced protein 44 like)
- IL17RC (interleukin 17 receptor C)
- ITSN1 (intersectin 1)
- KAT8 (lysine acetyltransferase 8)
- KNG1 (kininogen 1)
- KRTAP9-9 (keratin associated protein 9-9)
- LARP4 (La ribonucleoprotein 4)
- MACIR (macrophage immunometabolism regulator)
- MAP7D1 (MAP7 domain containing 1)
- NFATC3 (nuclear factor of activated T cells 3)
- NPHP4 (nephrocystin 4)
- NPHS1 (NPHS1 adhesion molecule, nephrin)
- NPRL3 (NPR3 like, GATOR1 complex subunit)
- NR3C1 (nuclear receptor subfamily 3 group C member 1)
- NR3C2 (nuclear receptor subfamily 3 group C member 2)
- NRXN3 (neurexin 3)
- NTRK2 (neurotrophic receptor tyrosine kinase 2)
- OGFRL1 (opioid growth factor receptor like 1)
- OGT (O-linked N-acetylglucosamine (GlcNAc) transferase)
- PDIA5 (protein disulfide isomerase family A member 5)
- PGM1 (phosphoglucomutase 1)
- PPP1R9A (protein phosphatase 1 regulatory subunit 9A)
- PRPF18 (pre-mRNA processing factor 18)
- PTBP2 (polypyrimidine tract binding protein 2)
- PTMA (prothymosin alpha)
- RIMS2 (regulating synaptic membrane exocytosis 2)
- SH2D3A (SH2 domain containing 3A)
- SIGLEC8 (sialic acid binding Ig like lectin 8)
- SLC30A10 (solute carrier family 30 member 10)
- SLC38A7 (solute carrier family 38 member 7)
- SMAD3 (SMAD family member 3)
- SPICE1 (spindle and centriole associated protein 1)
- SYNE2 (spectrin repeat containing nuclear envelope protein 2)
- SYNRG (synergin gamma)
- TRIM13 (tripartite motif containing 13)
- TRPM3 (transient receptor potential cation channel subfamily M member 3)
- ULK2 (unc-51 like autophagy activating kinase 2)
- ZNF33B (zinc finger protein 33B)
- ZNF821 (zinc finger protein 821)

Down-regulated or lower (59):
- ABCG1 (ATP binding cassette subfamily G member 1)
- ABHD2 (abhydrolase domain containing 2, acylglycerol lipase)
- ALG6 (ALG6 alpha-1,3-glucosyltransferase)
- ANGPTL2 (angiopoietin like 2)
- APEH (acylaminoacyl-peptide hydrolase)
- APIP (APAF1 interacting protein)
- APPBP2 (amyloid beta precursor protein binding protein 2)
- ASGR1 (asialoglycoprotein receptor 1)
- ATP5MG (ATP synthase membrane subunit g)
- B3GALT1 (beta-1,3-galactosyltransferase 1)
- B4GALT7 (beta-1,4-galactosyltransferase 7)
- BABAM2 (BRISC and BRCA1 A complex member 2)
- BACE2 (beta-secretase 2)
- BSPRY (B-box and SPRY domain containing)
- C2 (complement C2)
- CAPN1 (calpain 1)
- CASP10 (caspase 10)
- CCND3 (cyclin D3)
- CDC14A (cell division cycle 14A)
- CDH10 (cadherin 10)
- CDK5RAP3 (CDK5 regulatory subunit associated protein 3)
- CEP135 (centrosomal protein 135)
- CSGALNACT2 (chondroitin sulfate N-acetylgalactosaminyltransferase 2)
- CYFIP1 (cytoplasmic FMR1 interacting protein 1)
- DDR1 (discoidin domain receptor tyrosine kinase 1)
- DMTF1 (cyclin D binding myb like transcription factor 1)
- DNAJC6 (DnaJ heat shock protein family (Hsp40) member C6)
- DSP (desmoplakin)
- DUSP10 (dual specificity phosphatase 10)
- DVL2 (dishevelled segment polarity protein 2)
- EED (embryonic ectoderm development)
- EIF5A (eukaryotic translation initiation factor 5A)
- ELK4 (ETS transcription factor ELK4)
- EPCAM (epithelial cell adhesion molecule)
- FAM174B (family with sequence similarity 174 member B)
- FBXW4P1 (F-box and WD repeat domain containing 4 pseudogene 1)
- FOXO4 (forkhead box O4)
- GCAT (glycine C-acetyltransferase)
- GCNT3 (glucosaminyl (N-acetyl) transferase 3, mucin type)
- GFPT1 (glutamine--fructose-6-phosphate transaminase 1)
- GNAQ (G protein subunit alpha q)
- HAX1 (HCLS1 associated protein X-1)
- HOOK2 (hook microtubule tethering protein 2)
- IGFBP1 (insulin like growth factor binding protein 1)
- IL21R (interleukin 21 receptor)
- LMX1B (LIM homeobox transcription factor 1 beta)
- LYRM1 (LYR motif containing 1)
- MBNL1 (muscleblind like splicing regulator 1)
- MELK (maternal embryonic leucine zipper kinase)
- PNKP (polynucleotide kinase 3'-phosphatase)
- RNPS1 (RNA binding protein with serine rich domain 1)
- SGF29 (SAGA complex associated factor 29)
- TMEM258 (transmembrane protein 258)
- TNFRSF4 (TNF receptor superfamily member 4)
- TOR1A (torsin family 1 member A)
- VIPAS39 (VPS33B interacting protein, apical-basolateral polarity regulator, spe-39 homolog)
- XPNPEP3 (X-prolyl aminopeptidase 3)
- ZMIZ1 (zinc finger MIZ-type containing 1)
- ZSCAN12 (zinc finger and SCAN domain containing 12)

Gene set: CPC008 A549 6H-BRD-K89059493-10.0
